Organism: Homo sapiens
Source: Enrichr library L1000 Kinase and GPCR Perturbations
Set type: genes differentially expressed after knockdown, knockout, mutation or overexpression of the named gene
Resource: https://clue.io/

Up-regulated or higher (300):
THAP3, EPS8L1, AFF3, PLCH2, B3GALT1, MLL4, DNAJC4, QTGAL, ETFB, CRHR1, DPF3, GSK3A, MUSK, IL17A, ADRA1A, SCN2B, SCLY, KPLCE, GPR63, DGKG, BOK, ELL, ACAD10, DTX3, ADAM30,
RNF40, HTR7P1, TRMT9B, TPSD1, MYL10, MTNR1A, HRH4, GIGYF2, PRR14L, CRYBA2, GIPR, ROM1, ATG9A, FLJ13224, CADM4, POU6F1, CRTC1, CHRNA6, UNC13A, TTC38, LAMB4, EEF1G, RPAP2, SIGLEC8, MYCT1,
ASB7, DNPEP, CNOT4, ZNF613, GHR, KCNA2, PRDM2, LCAT, PSEN2, PPP4R3A, N4BP2L2-IT2, HS3ST3B1, ERICH1, ASIP, GPR162, CTAGE11P, THRA, CRX, COL4A1, CPLX2, FKRP, DMPK, ATXN3L, PHF1, ATP6V0C,
LARGE1, SLC14A2, WDTC1, DMWD, TM2D1, DYRK1A, LINC03124, LINC00474, LILRP2, MGAT3, ZNF8, HUNK, ZNF549, GDF2, CLEC4M, ATP4A, RAB3D, MPIG6B, EIF4G3, KSR1, KDM4C, SAA3P, CIITA, ABCB9, CCDC134,
SYP, KIF5C, MSH3, ASMT, NEUROD4, ANKRD36BP2, IVD, PPARD, MAU2, LOC647070, ARVCF, CADM3, SACK1E, SMPD1, NENF, CABP2, BICD1, RANBP10, PCDHB1, LILRB5, UCP3, ATP2B3, DLGAP1, ST3GAL4, PCDHA5,
SARDH, FRS3, GTPBP1, TP53I11, ZZEF1, TACR2, CCDC82, SLC13A2, CFAP74, TEX15, SNTG2, KCNJ13, TMEM238L, BCO1, LOC399491, RIMS2, ZFHX2, GP6, AP4E1, CBLN1, SPATA2, ETV7, GBX1, IDUA, HLA-DMA,
USP7, JAK3, LOC400084, PRDM8, R3HDM1, FGF12, PPFIA3, TBKBP1, CFAP46, ECE2, SLC6A7, LOC646934, GOLGA8G, HLA-DRB6, RPS12, CSN1S1, KCNS1, TCL6, KRT37, GFOD2, SOCS3, ENTPD2, KCNAB3, RPL13A, SLC9A2,
OCRL, PDIA2, AP4S1, TRGV5, TBX2, CACNA1B, RGS6, GPD2, DXO, ZBTB40, TMEM151B, ATXN2L, OR7E19P, GLP1R, RERE, IFT54, PCNX2, HAAO, MEGF8, TRBV10-2, AMN, PPP1R17, ZMYM6, PRO2964, NKAIN1,
ZKSCAN8, PTPRH, MEF2D, AGAP2, NPY2R, IGSF9B, OR1A1, PSD, ACBD4, TNXB, GABPB1, GABRB2, ZNF771, SCAND2P, RBM26, TRIM46, POU2F2, POFUT2, IGH, ADARB1, RPS4X, SLC9A5, FCN2, PRX, ERC2-IT1,
SYN3, TNRC6B, SIX5, HEXA-AS1, GP5, URB1, KCNK1, PDX1, CEP135, PCYT1B, TIE1, MOS, PDCD1, ATG4B, ZBTB7A, AAK1, LATS1, SOX2, RPE, FAM20B, KLHL29, PLA2R1, CT62, GPR135, GPR25,
JPH2, FLJ20712, TCP10L3, OR7C1, FAM110D, SH3BP2, RHEB, ZER1, ATP6V0A2, PARD6B, RTL10, ZNF224, IGFALS, NPHP4, KPTN, GNAT1, CRYBB3, LOC100130741, GPR31, ANKMY1, MYO7A, CNTNAP3B, ABI3BP, SIPA1L3, PVT1,
BAIAP2, STAM2, ZNF335, PIGQ, SLC22A17, RPL37, TBC1D22B, NEURL1, CFAP410, ZBP1, PIDD1, DELE1, FARP2, CNNM4, SPATA6L, SLC22A13, LTB4R2, GRM1, NUDT7, RPL7A, NPAS1, GOLGA6A, BRSK2, ZNF324B, PDGFB

Down-regulated or lower (300):
AARSD1, AATF, ABCD4, ABL2, ABRAXAS2, ACTR1A, ACTR8, AFG2B, AGGF1, AGO4, APAF1, APPL1, ARHGAP11A, ARIH2, ARL1, ARL3, ATF6, ATMIN, BBIP1, BFSP2, BICDL1, BLTP3B, BLVRA, BRMS1, BTBD7,
BUB3, C22orf46P, C2orf68, CA5B, CABP5, CACNG5, CAMK4, CBX3, CCDC7, CCIN, CCT4, CDC25C, CDK5R2, CHMP4A, CHRM4, CINP, CLEC4E, CLOCK, CLTA, CNOT8, CNTFR, COL19A1, CORT, COX4I1, CPNE3,
CRHR2, CRYBG2, CTDP1, CTDSPL, CWF19L1, CYLD, CYRIB, DALRD3, DAP3, DCAF1, DDX28, DEDD, DEF6, DHRS7B, DIS3, DMC1, DNMT3L, DUS2, DUSP12, DUSP7, DYNC1LI1, E2F1, EIF3A, ELAC1, ELAC2,
ELP6, EMILIN2, EPB41L5, ERP44, EVPL, EXOSC7, FAM114A2, FAM149B1, FAM204A, FAM76A, FGF22, FOXD2, FRAS1, FRMD8, FSHR, GAPDH, GAR1, GEMIN8, GJA9, GLE1, GRM8, GTF2E1, GTF3C5, H2AP, H4C6,
HAP1, HARS2, HEMK1, HFE, HMGB3P1, HNRNPC, HNRNPDL, HSBP1, HTR1A, HTR1D, ID2B, IFNA21, IKZF1, IL12RB1, IL23A, INPP5K, IPPK, ISG20L2, KARS1, KBTBD2, KBTBD4, KCNA1, KCNC3, KCTD20, KDM4D,
KIAA0040, KIAA0509, KIR3DL1, KLHL28, KLRG1, KMT2D, KRT8, KRT8P12, KRTAP5-8, KRTAP5-9, LGALS1, LIMD1, LINS1, LMAN2, LOC100131532, LOC100287483, LOC440792, LOC441601, LPAL2, LRRN2, LYPLA2, LYPLA2P1, LYRM1, MAG, MANF,
MAT2A, MCM7, MCMBP, METTL13, METTL18, MRPL24, MRPS11, MRPS22, MSL3, MTNAP1, MUS81, NAALAD2, NABP2, NALF1, NDUFAF5, NECTIN1, NEUROG1, NFX1, NFYB, NME1, NME6, NPC1, NPM1, NPRL2, NRF1,
NRTN, NUDT21, NUP214, OPN1SW, OR10J1, OR6A2, OR7A10, OR7A17, PAFAH1B1, PBRM1, PCDHGA1, PCNP, PDE12, PDZD7, PFDN6, PGAM1, PIN1P1, PITPNM3, PLA2G2E, PLEKHA1, POGK, POLE3, POLR2C, POLR2J4, POM121,
PPP2R3C, PPP4C, PRCC, PRKN, PRPF4, PSG11, PSMB1, PSMC1, PSMC3, PSME3IP1, PTGS2, PUS7L, QPCTL, RABEP1, RAD51B, RAN, RBM22, RFC1, RFWD3, RGS14, RMDN1, RNF2, RORB, RPL15, RPL24,
RPL26L1, RPL27, RPL3, RPL5, RPL6, RPS14, RPS3A, RPUSD2, RRP1B, S100A4, S100A5, S1PR4, SAR1A, SCIN, SGF29, SGPL1, SH3PXD2A, SLC11A2, SLC25A28, SLK, SMC2, SMR3A, SNW1, SPACA1, SRPK2,
SSR2, SSTR2, SSTR4, TAAR5, TBC1D30, THG1L, THOC5, TJP3, TMED10, TMEM8B, TNFRSF8, TNR, TOP3A, TRAIP, TRMO, TRMT2A, TTI2, TULP2, TYMS, UBA3, UBASH3A, UBC, UBE2D2, UBE2N, UBOX5,
UMPS, UPK2, USH2A, UTF1, UTP14A, VIPR2, VN1R1, WDR46, WDR55, WDR82, XKR8, XPA, XRCC6, YY2, ZBTB35, ZFP2, ZIC4, ZNF197, ZNF236, ZNF287, ZNF408, ZNF710, ZNF839, ZNF85, ZW10

Set: ROCK2 knockdown 96h HEPG2
